UTMB-00042
Homo sapiens, Enrichr library LINCS L1000 Chem Pert Consensus Sigs

Set type: genes differentially expressed after treatment with a drug or compound
Resource: https://maayanlab.cloud/sigcom-lincs/#/Download

Up-regulated or higher (239):
ADH1B, ADIPOQ, ADIRF, ADRA2A, AFF1, AHCY, AHCYL1, AKR7A2, AKR7A3, ANGPTL2, ANKRD27, AQP1, ASPN, ASS1, ATF2, ATIC, ATP5PD, BIK, BST2, BTK, C3, CALR, CAPNS1, CARD8, CAVIN1,
CCND1, CCNG1, CD36, CDK16, CDKN1C, CDR2L, CDT1, CEBPZ, CFD, CIDEC, COG7, CRABP2, CRIM1, CRTAP, CSDE1, CUL5, CUTA, CXCL12, CXCL14, CYBRD1, DAXX, DCK, DCUN1D4, DLX2, DPP4,
DUSP7, EHD2, EIF2S3, EIF3K, EMX2, ENPP1, ESD, ESR1, EXOC5, FABP4, FABP5, FAM216A, FBL, FEZ2, FKBP5, FLT3, FMO1, FNBP1L, FST, FUBP1, GALNT7, GJA1, GLT8D1, GOLGA8A, GPBP1L1,
GPI, GREM1, GTF2I, GTF3A, HAUS3, HDAC9, HIP1, HLA-DQA1, HOXC10, HOXC6, HP1BP3, IFI44L, IFITM1, IFRD2, IGFBP4, IL32, IL6R, INHBB, ISG15, ITGAE, ITIH5, KLF9, KLK7, KMT5B, KRT18,
KYAT3, LAMC1, LEP, LEPR, LIPT1, LLGL2, LOX, LPL, LRP8, LRRC8D, LSM2, LYRM1, MCUR1, MEIS1, MFAP5, MGLL, MMP3, MMRN1, MRPL57, MRPS12, MRPS16, MSANTD2, MT1E, MTF2, MTPAP,
NAB1, NDC1, NHERF1, NME4, NMU, NNMT, NOP56, NREP, NUP210, NUP85, NUSAP1, NXN, OGFOD3, OMD, PAPSS2, PATZ1, PDGFRL, PEG10, PHACTR2, PHF11, PHF20, PIP, PKP4, PLAAT3, PLIN1,
PNMA1, POGLUT2, POLG2, POLR1D, POLR2I, POLR2L, POP7, PPP2R5E, PRDX2, PRIM2, PRKAR2B, PRPF40A, PSMD8, PTER, PTGER3, PTPN4, QPRT, RAD51C, RAP2A, RASA4, RASIP1, RGS10, RHOBTB1, RHOF, ROBO1,
RPL36, RPS5, RSAD2, RSL1D1, S100A7, SAP30BP, SCAF11, SCUBE2, SEMA6A, SEPHS1, SEPHS2, SLC16A1, SLC16A6, SLC47A1, SMAD3, SMC1A, SNRPD2, SOCS5, SORD, SOX12, SSR3, TBL1XR1, TCF4, TENT5A, TFRC,
TGIF2, THBS1, TIMM13, TIMM8B, TIMM9, TMEM260, TNIP1, TNNT1, TNS3, TOB1, TRAPPC2, TRPS1, TST, TTC39A, TWIST1, TXNDC9, TXNL1, TXNL4A, UBA2, UBE2E3, UCHL1, UGCG, UPK3B, USP13, USP48,
UTP14A, VCAM1, WT1, WWC1, WWC2, XAF1, ZCCHC2, ZNF12, ZNF146, ZNF302, ZNF43, ZNF512B, ZNF652, ZZZ3

Down-regulated or lower (249):
MMP9, UBE3C, NAGK, DOCK4, LGALS4, LGR5, LAMB3, BTG2, ATP10B, TSPAN12, GSTA1, PDE4B, PPP1R7, NCKAP1L, IFNGR1, ABAT, RAD23B, UGT2B28, NDRG1, QSOX1, DIPK1A, SGK1, CDH17, PMEPA1, CEACAM6,
MBOAT7, CORO1A, MMP7, FCN1, WLS, BCHE, SPOCK1, TMED9, HTATIP2, LRRFIP1, SLC7A5, A2M, MMP12, HLA-DQB1, HSD17B2, TOX3, PAEP, IFI16, RGS17, LYZ, SDC1, LTBP1, TREM1, COBL, BGN,
POU2AF1, GSTA4, LRRC49, MYBL1, BPGM, LDB3, HSPA6, ASAH1, CAMTA1, PCDH9, ITM2C, ARG1, EGR2, PBXIP1, VEGFA, MERTK, APOB, BPHL, PLS1, FAIM2, CDCP1, CIAO3, TGM2, CD163, FN1,
CAV2, GTPBP8, C7, CLEC5A, IVNS1ABP, SOX9, HECA, C3AR1, NAT2, RNF167, S100A11, ACAT2, KCNMB1, MFSD1, FNBP1, CACNA2D2, TSPAN8, PENK, XYLT1, ALOX5, ST6GAL1, CYBB, IL20RA, FGFR3, PSD3,
HMGCS2, CCNB2, MELK, PRG2, PTPRN2, CDC20, TMEM45A, SFTPA2, AQP9, RPS4Y1, REEP1, SLCO2B1, EPHA3, DKK3, ENG, GNE, EREG, NCAM1, KRT15, IGFBP1, TMEM35A, PCSK1, ORM1, SLC1A1, CD14,
NAMPT, CP, VDAC1, TLR4, TMEM123, OLFM4, NT5E, SORL1, PDLIM3, APOA2, HEPH, FUS, SERPINA5, EIF1AY, CYP27A1, GALNT2, LGALS3, CPE, PID1, DAPK1, AZGP1, SERPINB9, CCN2, PKIA, QPCT,
HCLS1, PRKCA, AGT, TTR, TMBIM1, GRIA2, HK3, MET, HNRNPH1, FABP6, C5AR1, GALC, NUDT4, RNF128, CYP4F3, FAM13A, MS4A1, AHSG, TES, HSD11B1, CSF3R, EYA1, F3, MARCKS, SFTPB,
GEM, GPX2, PSAP, KDM5D, RARRES1, HNRNPA2B1, SPAG1, RGS2, SMAD7, CYBA, APOA1, LUM, FERMT1, TMEM158, PLCB1, MT1M, PROM1, CEACAM5, NAV2, CSRP1, SIPA1L1, CXCL8, RETREG1, HP, NCF2,
FPR1, TF, TDO2, AMT, POU4F1, SH3BGRL, STX1A, SERPINA1, ME1, EDEM1, CEACAM1, FABP1, SORBS2, LEF1, AREG, SPRY2, PLA2G2A, SYNE1, TSPAN7, DLK1, TMEM176B, TCN1, CHMP4A, CLEC7A, S100A12,
SLC2A5, CXCL1, MPO, TMEM176A, SCRG1, DNMBP, ITGAM, EFNA1, AMACR, FCER1G, LTF, FGG, CCND2, IRF6, DDX3Y, USP9Y, GLUL, CYP2C18, ADGRG2, PPP2R3C, MPZL2, TMBIM6, EHD3, SYNM
